CPC001 PC3 24H-ag-1296-10.0
Homo sapiens, Enrichr library LINCS L1000 Chem Pert

Set type: genes differentially expressed after treatment with a drug or compound
Resource: https://clue.io/

Up-regulated or higher (4):
IFNA14 DYNC1LI2 CRB1 KBTBD11

Down-regulated or lower (10):
CDK19, HNRNPH3, ATF1, MPIG6B, DR1, ATP1A1, ANKRD12, AMDHD2, HTR5A, ITGA2B
